CRCGN012_HEPG2_24H:H03
Homo sapiens, Harmonizome dataset Carcinogenome Chemical Perturbation Carcinogenicity Signatures

1-amino-2-methylanthraquinone 9.9 um perturbation at 24 h in HEPG2 (Carcinogenome)

Set type: small molecule perturbation
Association: gene-small molecule perturbation associations by differential expression of gene following small molecule perturbation
Measurement: gene expression by L1000 assay

Increased expression (132):
- E2F2 (E2F transcription factor 2)
- CSK (C-terminal Src kinase)
- CHMP6 (charged multivesicular body protein 6)
- IKBKE (inhibitor of nuclear factor kappa B kinase subunit epsilon)
- NUDT9 (nudix hydrolase 9)
- LOC122526780 (uncharacterized LOC122526780)
- RELB (RELB proto-oncogene, NF-kB subunit)
- HERC6 (HECT and RLD domain containing E3 ubiquitin protein ligase family member 6)
- UBQLN2 (ubiquilin 2)
- NFIL3 (nuclear factor, interleukin 3 regulated)
- SFTPB (surfactant protein B)
- PPARG (peroxisome proliferator activated receptor gamma)
- CARMIL1 (capping protein regulator and myosin 1 linker 1)
- MAMLD1 (mastermind like domain containing 1)
- CLPX (caseinolytic mitochondrial matrix peptidase chaperone subunit X)
- VAT1 (vesicle amine transport 1)
- HOXA10 (homeobox A10)
- GSTZ1 (glutathione S-transferase zeta 1)
- TXNRD1 (thioredoxin reductase 1)
- MYLK (myosin light chain kinase)
- MVP (major vault protein)
- MAP3K19 (mitogen-activated protein kinase kinase kinase 19)
- LCN2 (lipocalin 2)
- ADRB2 (adrenoceptor beta 2)
- PPP1R13B (protein phosphatase 1 regulatory subunit 13B)
- APBA1 (amyloid beta precursor protein binding family A member 1)
- GRIN2A (glutamate ionotropic receptor NMDA type subunit 2A)
- DYNLT3 (dynein light chain Tctex-type 3)
- PEAK1 (pseudopodium enriched atypical kinase 1)
- CXCL2 (C-X-C motif chemokine ligand 2)
- TRPM6 (transient receptor potential cation channel subfamily M member 6)
- HOXC8 (homeobox C8)
- TFAP4 (transcription factor AP-4)
- SMARCD2 (SWI/SNF related BAF chromatin remodeling complex subunit D2)
- GPRIN2 (G protein regulated inducer of neurite outgrowth 2)
- ZKSCAN3 (zinc finger with KRAB and SCAN domains 3)
- UGDH (UDP-glucose 6-dehydrogenase)
- EPHA3 (EPH receptor A3)
- NHLH1 (nescient helix-loop-helix 1)
- MCC (MCC regulator of Wnt signaling pathway)
- TET3 (tet methylcytosine dioxygenase 3)
- WDTC1 (WD and tetratricopeptide repeats 1)
- IFNA13 (interferon alpha 13)
- ABI2 (abl interactor 2)
- SOD3 (superoxide dismutase 3)
- SSBP3 (single stranded DNA binding protein 3)
- NFATC4 (nuclear factor of activated T cells 4)
- MAP3K4 (mitogen-activated protein kinase kinase kinase 4)
- MLLT11 (MLLT11 transcription factor 7 cofactor)
- DNAAF3 (dynein axonemal assembly factor 3)
- KIR2DL5A (killer cell immunoglobulin like receptor, two Ig domains and long cytoplasmic tail 5A)
- KLK14 (kallikrein related peptidase 14)
- PADI1 (peptidyl arginine deiminase 1)
- JADE2 (jade family PHD finger 2)
- NEUROD2 (neuronal differentiation 2)
- MEF2C (myocyte enhancer factor 2C)
- LRP6 (LDL receptor related protein 6)
- ODF1 (outer dense fiber of sperm tails 1)
- LUZP4 (leucine zipper protein 4)
- USP6 (ubiquitin specific peptidase 6)
- HPSE2 (heparanase 2 (inactive))
- KLK12 (kallikrein related peptidase 12)
- MAST2 (microtubule associated serine/threonine kinase 2)
- ZMYM3 (zinc finger MYM-type containing 3)
- GRK1 (G protein-coupled receptor kinase 1)
- CHN1 (chimerin 1)
- GABRR2 (gamma-aminobutyric acid type A receptor subunit rho2)
- ZIC4 (Zic family zinc finger 4)
- CETN1 (centrin 1)
- GLRA2 (glycine receptor alpha 2)
- NEUROD6 (neuronal differentiation 6)
- EDA2R (ectodysplasin A2 receptor)
- GPR52 (G protein-coupled receptor 52)
- GLI1 (GLI family zinc finger 1)
- RAB3IL1 (RAB3A interacting protein like 1)
- DRAP1 (DR1 associated protein 1)
- TMEM35A (transmembrane protein 35A)
- TMC7 (transmembrane channel like 7)
- KCNS1 (potassium voltage-gated channel modifier subfamily S member 1)
- GDF5 (growth differentiation factor 5)
- CCDC7 (coiled-coil domain containing 7)
- TRPM8 (transient receptor potential cation channel subfamily M member 8)
- AMHR2 (anti-Mullerian hormone receptor type 2)
- USP5 (ubiquitin specific peptidase 5)
- FGF17 (fibroblast growth factor 17)
- KLF15 (KLF transcription factor 15)
- ZIC3 (Zic family zinc finger 3)
- KCNA2 (potassium voltage-gated channel subfamily A member 2)
- SMARCD1 (SWI/SNF related BAF chromatin remodeling complex subunit D1)
- UPK3A (uroplakin 3A)
- CYP1A1 (cytochrome P450 family 1 subfamily A member 1)
- BARX2 (BARX homeobox 2)
- SIRPB1 (signal regulatory protein beta 1)
- CER1 (cerberus 1, DAN family BMP antagonist)
- ALX3 (ALX homeobox 3)
- CLBA1 (clathrin binding box of aftiphilin containing 1)
- OR2H1 (olfactory receptor family 2 subfamily H member 1)
- PCDHGB5 (protocadherin gamma subfamily B, 5)
- BICD1 (BICD cargo adaptor 1)
- DCLK1 (doublecortin like kinase 1)
- HIVEP3 (HIVEP zinc finger 3)
- NPDC1 (neural proliferation, differentiation and control 1)
- SLC13A4 (solute carrier family 13 member 4)
- EEF1AKMT4-ECE2 (EEF1AKMT4-ECE2 readthrough)
- GJB4 (gap junction protein beta 4)
- PRB2 (proline rich protein BstNI subfamily 2)
- INO80D (INO80 complex subunit D)
- ADPRH (ADP-ribosylarginine hydrolase)
- CDKL2 (cyclin dependent kinase like 2)
- CCL2 (C-C motif chemokine ligand 2)
- IL36A (interleukin 36 alpha)
- ZNF507 (zinc finger protein 507)
- NXPH3 (neurexophilin 3)
- QSER1 (glutamine and serine rich 1)
- HSD17B11 (hydroxysteroid 17-beta dehydrogenase 11)
- NOD1 (nucleotide binding oligomerization domain containing 1)
- SHBG (sex hormone binding globulin)
- CNTLN (centlein)
- RGS17 (regulator of G protein signaling 17)
- GDF3 (growth differentiation factor 3)
- PGLYRP4 (peptidoglycan recognition protein 4)
- SH3BP1 (SH3 domain binding protein 1)
- GRPR (gastrin releasing peptide receptor)
- CYP4F12 (cytochrome P450 family 4 subfamily F member 12)
- SLC14A2 (solute carrier family 14 member 2)
- GPER1 (G protein-coupled estrogen receptor 1)
- GFER (growth factor, augmenter of liver regeneration)
- GJD2 (gap junction protein delta 2)
- EYA3 (EYA transcriptional coactivator and phosphatase 3)
- NEUROG1 (neurogenin 1)
- RNF122 (ring finger protein 122)
- WDR4 (WDR4 tRNA N7-guanosine methyltransferase non-catalytic subunit)

Decreased expression (24):
MRPS2, LDHD, MAPK13, TUBB6, HERPUD1, MAP7, ST6GALNAC2, NT5DC2, KDM3A, TRIB3, HMGCS1, PPP2R3C, CNDP2, RFC2, GNAS, FBXL12, YTHDF1, ERBB2, RAI14, IDI1, DNAJB1, CASP7, MSMO1, ICAM3
